# LJP006 HS578T 3H-AT-7519-10

Organism: Homo sapiens
Source: Enrichr library LINCS L1000 Chem Pert
Set type: genes differentially expressed after treatment with a drug or compound
Resource: https://clue.io/

Up-regulated or higher (78):
SFN, SYNGR2, NNT, PLBD1, CPVL, GUCY1B1, HLA-DQA1, GPX3, ASPN, KDELR3, GUCY1A1, AKR1C1, GYG2, MAGED2, RPS5, ADIRF, MAGEA3, PLOD2, PDK3, PPT1, HGF, CHMP4A, TCTN1, LAGE3, PFN2,
CAV2, AKR1C2, PRSS21, COL6A1, COL11A1, ALCAM, KCNH2, CFB, LRRC15, SKIC2, SEMA3C, TTC3, FOLR1, POSTN, ARL6IP5, EIF5A, COL4A5, TIAM1, NGRN, GLG1, ITGAV, NMU, BCHE, TMEM106B, HCAR3,
E2F2, RAP2A, PRKAR2B, GALNT1, IDO1, GPC4, TNNC1, ASAH1, ITM2A, RARRES2, CP, SLC26A2, MYO6, SELENOP, ME1, FKBP14, LPL, LAPTM4B, PAPSS1, CETN2, CLGN, LTBP3, HP, EGFL6, CSF2RB,
PRKCI, RGS5, PLS1

Down-regulated or lower (142):
ABL1, ACVR1B, ADM, AHR, AKAP12, AKAP8, ARHGEF3, ARID5B, ARL4C, ATF3, BACH1, BAMBI, BCL10, BCOR, BTG1, CCN1, CCNE2, CCNL1, CDC25A, CDCA4, CDK7, CDKN1B, CEBPB, CYTH1, DDIT4,
DEPP1, DNAJB1, DNAJB9, DUSP1, DUSP5, EDN1, EIF5, EMX2, ETS2, FASTKD5, FBXL14, FEM1B, FOSL1, FOSL2, FOXJ3, FOXO1, FOXO3, FZD7, GABRP, GADD45A, GADD45B, GATA2, GDF15, GEM, GMNN,
GRWD1, HES1, HIC2, HILPDA, HMOX1, HOXA10, ID2, ID3, ID4, IER2, IER3, IER5, IGFBP5, INAVA, INSIG1, IRS2, JUN, KAT6A, KLF10, KLF4, KLF6, KLF9, LDLR, LEF1, MAFF,
MAT2A, MCL1, MED17, MTSS1, MYC, NCOA2, NDRG1, NEDD9, NFIL3, NFKBIA, NOP16, NR3C1, NRN1, NUP153, NUP62, OSR2, PFKFB3, PFKP, PHLDA1, PLPP3, PPP1R15A, PTPRO, RAP1GAP2, RBM15, RHOB,
RNF139, RNMT, RPP38, RRAS2, RREB1, RRS1, SCAF8, SCGB2A2, SERPINB2, SERTAD2, SGK1, SIK1, SINHCAF, SLC2A3, SLC38A2, SLC5A3, SMAD3, SMAGP, SOX4, SOX9, SPOCK1, SPP1, SPRY2, SUV39H1, TBP,
TBPL1, TFAP2A, TFAP2C, TGFBR3, TGIF1, TIPARP, TLR4, TRIM2, TSC22D2, VEGFA, VGLL4, VPS37B, WDR43, WEE1, XBP1, ZFAND5, ZFP36L2
